Gene list: IKBKB
Organism: Homo sapiens
Source: Enrichr library LINCS L1000 CRISPR KO Consensus Sigs
Set type: genes differentially expressed after knockdown, knockout, mutation or overexpression of the named gene
Resource: https://maayanlab.cloud/sigcom-lincs/#/Download

Up-regulated or higher (246):
ITGA4, REG1A, LRP4, RNASE1, ATP5F1D, TRIM28, GYG2, SORT1, ABHD2, RPS4Y1, GPX3, RND3, KLHL24, SDC2, CD320, SLC26A2, C5AR1, ST6GAL1, RNF128, PCSK1, RGS1, CNPY3, AZIN1, NCAM1, MS4A4A,
RAB4A, GPD2, CAST, HMG20B, MALL, PLK1, EPHX1, PLA2G2A, MPPED2, GOLM1, RRBP1, ESRP1, ADGRG2, SLC38A2, PLP1, FOCAD, TMED10, NTS, LRP12, ALDH3A2, SPAG9, EDN3, ASPH, SPON2, CALCRL,
KLK5, CRABP1, PPT1, SETBP1, IVNS1ABP, ZNF652, BCHE, ENC1, NME4, S100A9, GULP1, G6PD, FRS2, TIMP2, SRSF1, U2SURP, RASSF4, CDC45, CFI, MAGEA6, GOLT1B, FXR1, ENAH, HEPH, PRKAG2,
SPON1, ARHGEF3, GMPS, CREB3L2, TRIM2, CST1, NPY1R, NRP2, BHLHE41, DNM1L, ITM2C, TNC, DHRS9, SSR1, CSRP1, TBC1D31, CNTN1, APOLD1, HSPB8, TDO2, OLA1, GCNT3, HNRNPH1, PLVAP, TPM4,
PCK1, RBMX, FKBP14, TGFB2, CHL1, ARID1A, GSK3B, INPP4B, HACD3, ALDH1A1, FMOD, MCM5, NBN, CEACAM6, CORO1C, CAP2, PDK4, PNN, KCNB1, DTNA, TBC1D1, PIR, ID4, ABHD6, DRG1,
PLK2, CREG1, ITCH, PEG3, MEA1, PCDH17, MKLN1, ABCG2, MAGEA12, SPRY1, RNASE6, MUC16, MICALL1, KYNU, TMEM248, ZNF586, PDE4B, HP, LYPD1, EDNRB, TCAF1, EHMT2, SCRG1, PCDH9, MMP12,
SF3A2, TM4SF1, AGAP1, WDR6, ID3, TPO, TGFB1, ETV1, CCND1, S100B, NPTX2, STUB1, NQO1, TESC, ACLY, MMP3, TGFBI, GLUL, ATP6V1C1, EPS8, ACO2, CES1, CHST11, CDH19, OPHN1,
TBX2, CEACAM1, YWHAE, MGAT4A, NEU1, GPI, ZBTB38, SCG2, BAMBI, MAP4K4, PPARG, PTDSS1, COTL1, ASS1, SCAMP1, TRIP12, ABL1, SST, SYNCRIP, CAPRIN1, PTPRG, HSPA5, SLC7A11, CD40, GUCY1B1,
BOP1, ACP5, ASCC2, SLC4A4, GASK1B, TNFRSF21, NDC1, ADAM10, CDC42, ACOX1, CPE, TNFAIP6, PROM1, RAB31, OLFML3, MMP10, COL9A3, REEP1, EIF1AY, TMEM100, GLO1, ELL2, FZD1, ETV5, FCGR2A,
SMAD5, TSPAN6, CD44, CYTL1, AKR1B10, MAGEA3, RBP4, CRYAB, ZNF580, XRCC5, NMB, CALD1, PSMF1, SGCB, SNRPA, KANK1, PRAME, PLPP3, TF, DYNC1LI2, WWTR1

Down-regulated or lower (247):
ABLIM1, ADCY1, ADD3, ALCAM, ALOX5, AMMECR1, ANGEL2, ANKRD28, ANPEP, AOX1, ASB13, ATP13A3, ATP2A2, BACH2, BAD, BIK, BIRC3, BNIP3L, CALB1, CCL19, CCL2, CCL5, CCN3, CCNA1, CCP110,
CCR5, CD2, CD247, CD3E, CD52, CD8A, CD9, CD96, CEP57, CHST15, CILP, COL4A5, COL7A1, COMP, COXFA4, CRIP1, CRISP3, CSF2RB, CXCL10, CXCL12, CXCL2, CXCR4, CYFIP1, DCPH1, DDX60,
DEGS1, DENND2D, DERA, DMD, DPYSL2, DRAM1, DSE, DSP, ECHDC2, EDRF1, EGR1, ENTPD4, ERAP2, ERBB4, F3, FADD, FADS3, FAM13B, FBLN5, FEZ1, FEZ2, FHOD3, FKTN, FMO1, FOLR1,
GALNT6, GALNT7, GAPDH, GATA2, GATA3, GCH1, GNLY, GOLGA7, GOLGA8A, GUK1, GZMA, GZMK, HERC2, HLA-B, HLA-DQA1, HLA-F, HNRNPH3, HTATIP2, IER2, IFI27, IGFBP2, IKBKB, IKBKE, IL15RA, IL2RB,
IL32, IRAK3, ISG15, ISG20, ISG20L2, ITK, JCHAIN, JRKL, KLF11, KLRB1, KLRK1, KRCC1, LAMB3, LAMC1, LCK, LGR5, LTB, LTBP1, LTF, LTN1, LUM, LY75, LYZ, MAB21L1, MAMLD1,
MB, MBOAT2, MFAP2, MFAP5, MICAL2, MICB, MME, MOXD1, MS4A1, MT1E, MT1F, MTMR1, MTMR9, MYB, MYBL1, MYBPC1, MYO6, NAT1, NELL2, NFKBIA, NKX3-1, NMU, NOP16, NPAT, NPDC1,
NT5E, NUSAP1, OPTN, OSR2, PANK3, PAPOLG, PCF11, PDE4A, PHTF2, PHYH, PKIA, PLAAT4, PODXL, POLR2I, POMZP3, PRDX2, PRSS12, PSG5, PSMD10, PTCH1, PTER, PTGDS, PTGES, PTK6, PTP4A2,
PYCARD, RAB11A, RAB29, RAB2A, RAD51AP1, RAP1B, RASGRP1, RBM3, RELB, RFTN1, RGCC, RPA3, RPIA, RPP38, RRAS2, RUNX1, S100A14, S100A4, SCG5, SCNN1A, SDC4, SERPINA1, SERPINB9, SFXN3, SH3YL1,
SIRPG, SLC27A3, SLC2A1, SMC5, SMCO4, SORL1, SPTSSA, SRI, SRPX, SSBP2, STAR, STC2, STK39, SUB1, SYT1, SYT11, TACSTD2, TBX3, TCL1A, TFF1, TFF3, TGFBR3, THBS1, TIMP1, TNFAIP3,
TNIP1, TPD52L2, TRAF5, TRAPPC10, TRAPPC2, TRIB3, TRIM14, TRIM22, TRIM8, TUBB6, UBE2E3, UBE2N, UFM1, VCAM1, VNN1, VTCN1, WASHC4, WIPF1, XPO7, ZCCHC2, ZNF107, ZNF185
